# NKX1-1

Organism: Homo sapiens
Source: CM4AI KOLF21J CRISPRi Gene Perturbation Atlas, Harmonizome

Up-regulated genes (230):
A3GALT2 ACR ADAM20 AKR1C2 ANKRD2 APPL1 ARMH2 ASB10 ATP10D ATP1A3 ATP7B B4GALNT2 BHMT2 BID BNC1 BOLL BTC C11orf42 C17orf78 C1QL2 C4orf50 C6orf89 C8orf74 CALML6 CAMKMT
CARD18 CD28 CDC42EP2 CDH19 CERKL CLCNKA CLDN16 CLDN2 CLEC2A CLIP4 CNBD1 COL6A6 DALRD3 DEFB135 DLD DPP7 DPPA2 DTX2 EHF F11 FAM107A FAM90A11 FANCA FAP FBXO4
FCN3 FLACC1 FNDC1 FOXC1 FOXN4 FRMD8 FYB2 GALNT5 GATA3 GATA5 GCM1 GDF10 GFAP GJA9 GLE1 GPR55 GPRC6A GRIN1 GRM2 GYG1 H2BC11 H3-5 H3C3 H4C14 HBM
HHAT HK3 HMX3 HTR3E HTR4 IL5RA IL6 ITGB3 ITPRIPL2 JAML KCNC2 KCNE2 KCNK7 KCNT1 KLHL41 KMT5A LCN15 LEFTY1 LHFPL7 LHX9 LMOD2 LMX1B LPL LRRC31 LRRC3C
LRRD1 LTB LTF MAB21L1 METAP2 MLC1 MUC17 MYADML2 MYF5 MYH6 MYL3 MYOCOS MZB1 NAXE NLRP5 NOC2L NOTO NPPB NUTM2A NXF2B NXPH3 NYAP2 ODF2 OR10AG1 OR13A1
OR2L2 OR51I2 ORC5 P2RX6 PADI6 PASD1 PBOV1 PDPN PDSS2 PDYN PGAM4 PINX1 PIWIL3 PKD2L1 PKLR PLPP4 PNLIPRP1 PNPLA1 POF1B POTEI PPEF2 PPP1R3B PPP2R3B PRG2 PRODH2
PROS1 PSTPIP1 PYM1 RASGEF1A RGS4 RHEX ROM1 RP1 RPS7 RRP7A RS1 RSPO3 RTL5 RUFY4 S100A5 S100A7 S100B SAT2 SFRP4 SGO2 SHISA3 SLC11A1 SLC26A1 SLC35D3 SLC36A3
SLC51B SLC6A12 SMG9 SMIM31 SNRPN SPATA22 SPEGNB SPINK9 SPNS3 SSTR1 ST3GAL2 STAB1 STRIT1 SUGT1 SUN3 TEX101 TEX48 TGM1 TH THEMIS THOC3 TMEM242 TMEM35A TMOD4 TMX4
TNIP3 TP53 TRAK2 TRIM31 TRMT1 TSHR TXNDC8 UGT1A8 UQCRC2 USH1G USP22 WFDC10A WFDC5 WSCD1 XCL1 XK YBX1 ZBTB10 ZC3H3 ZIC4 ZNF331 ZNF334 ZNF446 ZNF467 ZNF469
ZNF534 ZNF695 ZNF843 ZSCAN22 ZSCAN4
